# Nefiracetam

Organism: Homo sapiens
Source: Enrichr library LINCS L1000 Chem Pert Consensus Sigs
Set type: genes differentially expressed after treatment with a drug or compound
Resource: https://maayanlab.cloud/sigcom-lincs/#/Download

Up-regulated or higher (244):
STK10 PIGP GMFG HDGFL3 ALDH5A1 ATP8B4 CYP20A1 MPO USP7 LIN37 GSTA1 KRT5 SPARC BAALC CXCL5 TFDP2 SLC1A1 SLC15A2 TSPAN31 TCL1A CPD GSTP1 MMP1 ANPEP RAD23B
MYCL DAZAP2 LMCD1 BAZ1A ID4 IQGAP2 RAC2 FOXC1 NDUFB7 ACP6 EHF S100A10 CYP1A1 CXCL12 TWIST1 BCL2A1 UGCG NME4 ARRB2 LEPR S100A2 TCN1 PTPRZ1 GSTO1 CRIPT
GAS1 RPL36 ADI1 CRIP1 PI3 RPL35A GSTA4 RARRES1 UBL5 PLP1 UBE2E3 CNN3 PCOLCE2 HSPB1 PRSS21 PRTN3 TAGLN SRSF1 RPL35 UQCRH BIN1 CHMP6 CYTL1 CEACAM6 RNASE2
PDLIM2 NRN1 HS3ST1 FLNA RPS5 MGST3 KDM3A EAPP TSPAN6 SLC39A4 SDHAF3 PRMT1 CDH2 E2F2 BMI1 DRC9 CCNB2 EFCAB11 CLEC11A CEACAM8 ERF SHCBP1 COX7B F13A1 CCND1
SAR1B MLF1 EIF5A HPRT1 RRAGD MAL MT1M ARG1 NCK2 AMDHD2 PXMP2 MRPS16 IGFBP2 DOK5 LY75 FOXG1 POLR2I BCAT1 ITGAE RPRD1A LSM3 ASF1A DEFA4 PROM1 GLUL
AQP9 MGP FGF13 GPM6B STEAP1 PSMA6 AKR1B10 ALDH1A3 CXCL8 MEF2C SORD LILRA4 GAP43 RPL26L1 NR0B1 EMP3 NUDT21 ACYP2 ICAM3 HBB GGH CBFB MOCS2 S100A7 EIF5
CHPT1 TCEAL9 SLC26A2 MMP12 SELL SLC47A1 NDUFB1 HSPE1 CFLAR TBX3 WWTR1 POGLUT2 SSR1 RNF138 MAGT1 PLGRKT SLC27A2 MARCKS TNFAIP6 HERPUD1 ADPRM ARHGEF6 SLC44A4 CHEK1 FBXO11
GOLT1B GLRX5 FCER1A ANGPT1 TMEM14B HSPD1 MGAM PTX3 CAPNS1 RWDD2A UXT IGFBP5 BPHL MAD2L1 CHL1 CGGBP1 PBK UAP1 SERF2 ADD3 S100P GNA15 TFPI ATP5MC2 FCGRT
LY6D CSTA DLX2 SPTSSA MED28 TUBB2A COX5B LMO4 GNG7 PTBP3 RPP40 SACS NDUFA1 CCL18 RHCG SCRG1 MPP1 ANXA6 SNRPG CD300A SELENOP COX6B1 ID3 ELANE PELI2
ECI2 SPP1 YME1L1 MT1F CCR7 ODAM AKR1C3 FAM171A1 CYBA CEACAM1 CYBRD1 UBE2B SCML1 COCH RPA3 TSPAN8 TPRKB CXCL6 LSM2

Down-regulated or lower (245):
EXT1, STMN2, ITPR3, NEFM, REEP1, TFAP2A, TLN1, GBP1, SCPEP1, IRS1, PLEKHA5, ARHGAP29, ADM, TNFSF4, CES1, RTN1, SLIT2, MN1, EIF4G3, IGSF3, PHLDA3, PNMA2, OLFM1, SPRY1, F3,
GSDME, PCDH17, RCAN2, INA, OSBPL3, EPB41L4B, DDAH1, RAPGEF5, SLC7A5, JUP, PTPRM, CTSD, SAMSN1, TAX1BP3, C3, KRT8, FKBP4, AUTS2, TTC39A, FASN, COL6A3, COL4A6, ADCY1, SNAP25, MED13,
RAB6B, AGRN, PLAAT3, RND3, DAB2, AGAP1, TENT4A, TIMP1, KCNK3, FILIP1L, HSPA8, PODXL, PTGIS, ABCC10, MEST, NAV2, DNAJA3, SH3BGRL, ATP9A, LDOC1, LRIG1, CARD10, IL20RA, HIP1R, TRIM37,
NFKBIE, RGS13, MET, SFRP4, EPHB2, ASS1, PEG10, DAAM1, NUP85, TGM2, KRT23, VWF, PLIN1, DDR2, PLK2, FBLN1, MAOA, ZNF395, PLXNA1, GGT1, PLPP2, SERPINA1, AREG, KRT18, PLXND1,
TBK1, LRRC8D, NBEA, TLK2, NOTCH1, EFR3A, PLEKHM1, ITGA3, SEC14L1, GSE1, GRIA2, IPO9, KIAA0930, ABCC8, DNMT3A, EXOC7, RBM34, SRD5A1, TULP3, ARNT2, MELK, MGLL, CGA, FNBP1L, PLXNA2,
SFRP1, SULT1C2, DUSP5, ORM1, EEF1A2, ACSL1, FZD2, GPX3, LAP3, IER5, OLFML2A, JCHAIN, AXL, HSPA5, PLIN2, BCAM, PSMC5, CACNA2D2, FGA, STAP2, CHIC2, EPS8L2, SLC29A1, GGTLC1, WWC3,
CD320, CAMSAP2, BNC2, SUN1, RASA1, PHACTR2, EIF3B, HABP2, SLC38A1, CX3CR1, PPP1R7, TNFRSF21, CTSZ, PPL, SCG5, DIPK1A, NXN, TUBA4A, PLXNC1, OSBPL10, TRAF5, GPRC5A, CHST1, MTCL1, PBX3,
LAMB1, RBFOX2, C2CD5, GPNMB, STX3, PUM3, CAV1, KDM5D, CARTPT, MLPH, STS, EHD2, STUB1, PMM2, GUSB, PGC, RTN2, DYNC1LI2, C1QA, P3H2, PLXNB2, DOCK9, LRP8, PAEP, PCSK1,
KLRK1, PTPRC, IPO13, MFAP4, CHGB, GUCY1A1, TPCN1, SEZ6L2, ABLIM1, PDGFRA, MYOF, CAMK2B, NRXN3, CDH1, PNMA8A, LIMCH1, SRC, ADGRF5, IFNAR1, PXDN, TACC2, FUT1, NMNAT2, IKZF1, AMIGO2,
RGS5, LGALS3BP, GBP2, TNS3, ABCA2, RAB3B, COL4A5, TRPA1, DNAJB6, SV2B, CDC42EP3, CILP, NNMT, SCGB1D2, RNF19B, CCDC86, PDZD2, ITGB1BP1, C4BPA, MRPS2
